FFAR1 knockdown 96h MCF7
Homo sapiens, Enrichr library L1000 Kinase and GPCR Perturbations

Set type: genes differentially expressed after knockdown, knockout, mutation or overexpression of the named gene
Resource: https://clue.io/

Up-regulated or higher (300):
ACAT2, ACTR3B, ACVR2A, ADAM12, ADCY6, ADGRE2, ADH6, ADTRP, AIRE, ALX3, AMPH, ANGPTL3, APOC3, APOE, ARHGAP25, ARHGEF2, ASH1L, ATP6V1C1, ATP6V1E1, ATP6V1G1, B3GALT1, BCL2L13, BEST1, BPTF, BRD1,
BTC, C9ORF38, CALR, CASS4, CBLIF, CCDC121, CCDC28A, CCDC90B, CCNA1, CCR2, CD2BP2, CDH10, CDH22, CEP290, CETN3, CHRDL1, CHST4, CLIC5, COL4A3, COPS2, CPT2, CPVL, CREB5, CRELD2, CSNK1A1,
CTDP1, CTNS, CXCR1, CYBC1, CYFIP1, CYP2C8, DAGLA, DALRD3, DDR1-DT, DEPTOR, DESI1, DHX58, DNAH17, DNAI1, DNAJB12, DNAJC17, DNAJC28, DNAL4, DNASE1, DOP1A, DPPA4, DSG2, E4F1, EDA, EFNA5,
EGF, EIF2B2, ELOVL5, EMX1, EPAS1, EPHB4, EPRS1, ERG, ERO1A, EVI5, EVL, EXOSC4, FAABTP, FAM163A, FAM76A, FASN, FAU, FBXW10B, FIS1, FLJ11292, FNDC11, FOXO3, FSCN2, GADD45B, GDF10,
GFRA2, GJA8, GLCE, GLO1, GM2A, GPR135, GPR32, GPR37, GUCA1A, H1-1, H2AC16, H2AC4, H2BC17, HBB, HCRTR1, HEMK1, HLX, HMGCL, HSD17B1, HSPB3, HSPG2, HTR1B, ID2B, IFT54, IL33R,
INSL6, INTS14, IP6K2, JHY, KATNB1, KCNJ5, KDSR, KIAA0753, KLHL35, KRT19P2, KRT8, KXD1, LAMA3, LCMT2, LIN28A, LINC00260, LIPF, LMNA, LOC100506571, LOC257152, LRAT, LRP2BP, LUC7L, LYVE1, MACF1,
MACO1, MAP7, MAPKBP1, MBTD1, MDM2, MED12, MED17, MFN1, MMP24, MMRN1, MMRN2, MSX1, MT4, MTMR9, MTRF1, MTRF1L, MYCNOS, MYCT1, NDUFAF3, NEU3, NOVA2, NPPC, NR2E3, NR2F6, NUBP2,
NUCB2, OGFOD1, OR1E1, OR3A3, OTUD4, PABPN1, PARK7, PCDHA5, PCDHGB5, PCID2, PCYT1B, PDHX, PGP, PHF20, PHF20L1, PI4KA, PLA2G7, PLA2R1, PLEKHM1, PLG, PLXNB3, PNISR, PNMT, POLR2B, POLR2J4,
POMC, PPFIA1, PPP1R37, PPP4R2, PRKAA2, PRKAG2, PRMT8, PRPH2, PRPS1L1, PSAP, PSD3, PSORS1C1, QRSL1, RAB11FIP3, RAB20, RAB30, RAD52, RBM12, RFPL1S, RHPN1-AS1, RIOX2, RNF125, RPA4, RTP4, RYR2,
SAV1, SCAMP5, SCAPER, SDC4, SEC63, SERPINC1, SERPING1, SETBP1, SGSH, SI, SIGLEC7, SIGLEC8, SIKE1, SIRPA, SKIL, SLC13A2, SLC16A5, SLC25A14, SLC35D2, SLC6A6, SLC6A7, SLC8A2, SLTM, SNAP23, SNX13,
SNX29, SPANXC, SQOR, SSR3, STAG3, SUGP1, SUPT7L, SYCP1, SYNC, SYNGR4, TACR1, TAF10, TAGLN3, TCEAL2, THNSL2, TIMP2, TLX1, TMEM184C, TNC, TOP6BL, TOX4, TP53TG5, TRAM1, TRAV8-3, TRBC2,
TRD, TSSK1B, TTYH1, TUBGCP2, ULK2, UNC5B, USE1, USP19, VAC14, VEGFD, WDR5B, WHRN, WLS, WNT1, WNT8B, XIAP, ZBED1, ZBTB40, ZFR2, ZKSCAN1, ZNF174, ZNF268, ZNF354A, ZNF355P, ZNF562

Down-regulated or lower (300):
ABCD3, NUCKS1, RPS13, HNRNPM, MPC2, ELK1, CC2D2B, CYP2C9, SRSF7, PACC1, USP48, POLR2D, TPM1, TGM1, GRIN2B, TECR, ASMTL-AS1, SLC5A7, STAU1, PRKCD, SMIM8, RPS10, DKC1, APPBP2, ST8SIA1,
BPHL, CACYBP, PRPF18, MRPS34, FARP2, SLC25A12, MSH6, CKAP5, KDM8, MTA1, C2orf72, MPZL1, ERBB3, CLPP, SNTB2, TRIT1, TMEM260, TCL6, HNRNPA3P1, ABHD14A, GORASP1, RPS23, PNLIPRP1, CHD2, DPY19L1P1,
NPAS3, ADH5, PSMD8, PPFIBP2, UBR4, ANKRD34C, CNN2, PARG, ZNF587, SCAND2P, MAPT, BAG5, INSL3, SLC22A14, CPLANE2, MAP3K1, KBTBD4, OR1D2, SLC4A7, LRRFIP2, TMF1, KRT35, PPM1B, GALR1, C14ORF56,
STOML2, SMARCD1, LOC100129648, PRIM2, PLCG1, TAS2R13, OR5I1, SOCS5, SP2, COX6B1, SULT4A1, DGKE, FGD1, GPR25, ZC3HAV1, MAST2, HNF4A, SARDH, COPS8, LIMK1, EPB41L5, ARFIP1, CATR1, INTS15, PHEX,
CADM3, ALKBH4, FLOT1, DDX54, ASIC4, MTMR8, PMP2, TTC21B, SPRED2, DAPK3, MRPL23, KRT37, DIAPH2-AS1, DLX6, MALT1, YY1AP1, AGTPBP1, NUP210, CHIA, OGG1, CDHR1, CLASP2, SLC45A2, GID8, COMT,
GP2, ZNHIT6, TEX261, INCENP, H2AZ2, NFS1, DENND4B, TADA2A, ITGAE, DLK2, RAD51D, ANGPT4, EDDM3B, KHDRBS1, SNW1, GJA9, SLC16A4, PURA, RPIA, PAK4, TBC1D2, AP1AR, SKP1, MORC1, CIZ1,
SCN1A, ARSF, PACS1, KLHDC8A, GRIA3, PHF2, KRTAP2-4, HOXC13, WDR43, YTHDC2, NELFB, SLC8B1, PIGC, CNOT9, ATP1A2, SNF8, FCAR, CFAP68, SYT11, MLLT11, HS3ST3B1, TBC1D29P, PI4KB, SPHK2, UQCRC1,
COG4, BDH1, OPRM1, HSDL2, MRPL58, OPA3, PTPN1, LAT2, RAPGEFL1, FOSL1, SMYD5, DCAF15, TDP1, TECTA, ECH1, ZSCAN12, ARHGAP1, CLUL1, UNC119, CDK4, CTCF, PCDHA2, BUB1, PARP1, NPM3,
FOXRED2, NDRG3, LPA, CTNNAL1, COX11, MVK, BCAT2, SNRPA, ISG20L2, PSMD1, MUSK, SPOUT1, ZFP30, NUDT1, TIMELESS, AGAP2, TATDN2, PAX2, RPL6, ONECUT2, LRRC20, PPP1R15A, OMG, RPS3, TBCCD1,
CDX4, GFRA3, CERT1, PAK2, TIMP4, TMEM109, DNAJC9, LBR, JMJD6, GALNT8, TRPM3, GPR3, MCCC2, ELAVL2, PSMD9, PCDHB11, DHTKD1, EEF1G, TIMM8B, TAAR2, USF2, TARBP2, GLRA1, PDIA5, AP4S1,
DUS2, SYNE2, MEN1, HFE, RPS20, RITA1, ANKRD26, NUDT3, FSHR, CYLC1, VIPAS39, ATP2C1, MTNR1B, CALCR, IFT46, SCN5A, PLEKHB1, CDK6, SOX30, ATXN1, CYP3A43, CNTN5, H2AX, LARGE1, HCAR3,
PSMC2, SNRNP25, MTCH2, CSK, ZFP37, BNIP3, PFDN6, HRH4, S100A4, MFAP3, NNT, ZNF12, EZH2, SLC9A7, ABHD5, USP7, NCR3, RFC2, PLK4, GYS1, NIPAL3, JAK3, BRD3OS, POFUT1, ALOX12
